Experiment: HSF1 KO MOUSE GSE41005 CREEDSID GENE 2143 DOWN
Species: Mus musculus (genes given as human orthologs)
Database: ChEA3 benchmark signatures
Content: genes that go down after a single transcription factor is knocked out, knocked down or overexpressed (GEO study)

Genes (264):
AARS1, ACOT7, ADSL, ADSS2, AFG2A, AHSA1, AHSA2P, AIMP2, AK2, AMD1, ANP32E, ATAD3A, ATF3, ATP5F1B, ATP6V0C, BANF1, BATF, BAX, BAZ1A, BCAP31, BCCIP, BOLA2, BRIX1, BST2, BTF3,
C1QBP, CACYBP, CANX, CAPZB, CCL1, CCL3, CCL4, CCND2, CCT2, CCT3, CCT4, CCT5, CCT6A, CCT7, CCT8, CD48, CD8A, CD8B, CDC42, CDK2AP1, CHCHD1, CHCHD2, CHORDC1, CHSY1, CISH,
CKS2, CLPTM1L, CORO2A, COX6C, COX7A2, CRABP2, CSF2, CXCL2, CXCR6, CYCS, DARS1, DDOST, DDX21, DDX39A, DIS3, DKC1, DNAJA1, DNAJB1, DNTTIP2, DUSP6, EIF1, EIF2B3, EIF2S2, EIF3A, EIF3C,
EIF3G, EIF5A, EIF6, EMG1, ERH, FABP5, FASN, FBL, FKBP4, FTSJ3, GAPDH, GAR1, GARS1, GCSH, GFI1, GLRX5, GPR18, GPX1, GRPEL1, GTF2F2, GTPBP4, GZMB, HIF1A, HINT1, HK2,
HNRNPA2B1, HNRNPA3, HNRNPAB, HNRNPF, HNRNPU, HPRT1, HSF1, HSP90AA1, HSP90AB1, HSP90B1, HSPA1B, HSPA8, HSPD1, HSPE1, HSPH1, IFNG, IFRD1, IFRD2, IL13, IL17A, IL2RA, IL3, IL4, IVNS1ABP, JPT1,
KARS1, KTI12, LAD1, LAP3, LDHA, LGALS3, LTA, LYAR, MAGOH, MANF, MAT2A, MCM2, MED30, MOGS, MORF4L2, MRFAP1, MRPL12, MRPL20, MRPS12, MRPS6, MRTO4, MTHFD1, MYBBP1A, MYC, NACA,
NAF1, NDUFAF4, NFKBID, NHP2, NIFK, NME1, NOC4L, NOP10, NOP56, NOP58, NPM1, NSUN2, NUCLEOLIN, NUDC, NUDT19, NUTF2, ODC1, P4HB, PA2G4, PABPC1, PABPC4, PDCD5, PEPD, PFDN4, PFDN6,
PGAM1, PGK1, PKM, PLA2G12A, PNO1, POLR1B, POLR1D, POLR2K, PRMT1, PSMB5, PSMD12, PTGES3, QDPR, RAB8B, RAN, RANBP1, RANGRF, RBBP7, RBM8A, RBPJ, REXO2, RGS1, ROMO1, RPL10A, RPL36AL,
RPL7A, RPN1, RPS11, RPS27A, RPS27L, RPS8, RPS9, RRP1, RRP15, RRP1B, RRP9, RSL1D1, RSL24D1, SCO2, SERBP1, SET, SF3B5, SF3B6, SFPQ, SHMT1, SKP1, SLC16A1, SLC25A33, SLC39A7, SNRPA1,
SNRPB, SNRPD1, SNRPE, SNRPF, SNU13, SNX3, SRM, SRSF10, SRSF2, SRSF9, SSB, ST13, STIP1, SWI5, SYNCRIP, TARS1, TCP1, TFDP1, TIMM10, TIMM17A, TIMM23, TKT, TMEM33, TNFRSF14, TNFSF8,
TOMM20, TOMM40, TOMM5, TRIM28, TUBA4A, UBE2D3, UBQLN1, UBXN4, UQCRC1, UTP4, WDR3, WDR43, XCL1, YBX3
